Organism: Homo sapiens
Source: Enrichr library LINCS L1000 Chem Pert
Set type: genes differentially expressed after treatment with a drug or compound
Resource: https://clue.io/

Up-regulated or higher (140):
CCNA2 DICER1 CCDC91 IGF2R SLC7A6 ELF5 SMYD3 NBR1 ARL6IP1 JPT2 HNRNPL ALDH18A1 NRG1 TAF4 EID1 ZNF586 PRX PPP2R2D CLCNKB DMAC2 NR0B1 NR3C1 APOE ZWILCH CNOT8
DKFZP434A062 LOX PNLIPRP2 ANXA2P2 CCKBR IPO7 KHDRBS3 EPS8 SLC3A2 EPOR CEP72 PLXNA1 IGFBP1 MELK RPA1 ITGA5 TERF2IP IFNA14 MNAT1 NCR3 NR2F6 MIS18A ATG13 RARB ATP9B
PRY ARHGAP33 HAVCR1 MARS1 NPBWR2 ETV2 OTOF GRIK1 HSPH1 SUV39H1 SASH3 WASHC4 ATXN2L CD4 PPFIBP1 PRCP MSRA ENTREP3 UBQLN2 DTNA ARHGAP35 CASP1 HSP90B1 ADRA1A ADH5
REG1CP PPP1R14B ODR4 IGHM RGS9 EN1 KLK8 FOXC2 GLP2R BRD3OS PHC1 C11orf71 PTMA NPM1 NOTCH1 RPL18 JUN UBE2C MEIS3P1 NPY HNRNPA3 RBMS1 NR0B2 REEP4 CDH2
RAD50 NPRL3 DPT NPEPL1 CCL25 SOX11 EI24 KIF5C LOC100499177 ZNF10 PMP22 TRIM13 CEP104 CNOT3 KNG1 NPHP4 C5 PKLR PTK2B MBD2 MTMR7 PHGDH KAT7 ST3GAL6 ITGB3
MAP2K2 HNF4G GAPDH RREB1 KLK3 MAU2 IFI44L CD44 LSM14A IL27RA PMPCA SOS2 MAGOHB P4HA2 SPINK2

Down-regulated or lower (84):
ARHGEF7, ACTL7A, P2RY14, HLA-DMA, GABRR2, PGM1, DDX19A, FXYD7, CCN2, RPAP1, CD164, CRBN, ASIC2, CASKIN2, ATP2B4, ADM, IFT74, BARD1, TMEM230, ARHGAP25, LPGAT1, CACNA1I, RBCK1, CEP164, DCP1A,
HLA-DRA, FERMT2, ARHGEF17, GABRA4, COPZ1, ERAP1, FDFT1, GFPT1, CES2, MBNL1, BNC2, CBX1, DSP, CDC14B, CREB1, TMCO1, GTF2I, DCPS, SESN1, CLIP1, PRKAR1B, TLE6, FFAR2, RAC2, DSC3,
HAND2, SMNDC1, ASGR2, BMP6, CARD10, ATP2C1, CHN2, BIN1, HS3ST1, GTF2IRD1, XBP1, CACTIN, AGK, FCER2, PLEKHH3, HBS1L, HESX1, CCDC33, DOCK5, CCDC40, B3GALT1, ELK4, USP14, ACAA2, ARID5B,
APMAP, FH, JMJD6, IDH3A, CHD3, GABRP, NOC2L, DEXI, ATP6V1C1

Gene set: CPC012 A549 6H-BRD-K56653679-10.0
